Gene list: CPC013 MCF7 24H-BRD-K76938712-10.0
Species: Homo sapiens
Database: Enrichr library LINCS L1000 Chem Pert
Set type: genes differentially expressed after treatment with a drug or compound
Resource: https://clue.io/

Up-regulated or higher (140):
- ABCC3 (ATP binding cassette subfamily C member 3)
- ABCC8 (ATP binding cassette subfamily C member 8)
- ABCE1 (ATP binding cassette subfamily E member 1)
- ABCF2 (ATP binding cassette subfamily F member 2)
- ACHE (acetylcholinesterase (Yt blood group))
- ADAR (adenosine deaminase RNA specific)
- ADCY9 (adenylate cyclase 9)
- ADCYAP1 (adenylate cyclase activating polypeptide 1)
- ADH5 (alcohol dehydrogenase 5 (class III), chi polypeptide)
- AGFG2 (ArfGAP with FG repeats 2)
- AGRN (agrin)
- AK2 (adenylate kinase 2)
- AKIRIN2-AS1
- AKR1A1 (aldo-keto reductase family 1 member A1)
- AKR1C3 (aldo-keto reductase family 1 member C3)
- AKR7A2 (aldo-keto reductase family 7 member A2)
- AKT3 (AKT serine/threonine kinase 3)
- ALB (albumin)
- ALPG (alkaline phosphatase, germ cell)
- AMT (aminomethyltransferase)
- AMZ2 (archaelysin family metallopeptidase 2)
- ANGPT2 (angiopoietin 2)
- AP1S1 (adaptor related protein complex 1 subunit sigma 1)
- APAF1 (apoptotic peptidase activating factor 1)
- APOE (apolipoprotein E)
- ARHGAP11A (Rho GTPase activating protein 11A)
- ARHGAP22 (Rho GTPase activating protein 22)
- ARHGAP33 (Rho GTPase activating protein 33)
- ARID4B (AT-rich interaction domain 4B)
- ARTN (artemin)
- ASCL1 (achaete-scute family bHLH transcription factor 1)
- ATP2B1 (ATPase plasma membrane Ca2+ transporting 1)
- ATP6V0E1 (ATPase H+ transporting V0 subunit e1)
- ATXN2L (ataxin 2 like)
- BAX (BCL2 associated X, apoptosis regulator)
- BLOC1S1 (biogenesis of lysosomal organelles complex 1 subunit 1)
- BMAL1 (basic helix-loop-helix ARNT like 1)
- BTG3 (BTG anti-proliferation factor 3)
- CACYBP (calcyclin binding protein)
- CAPRIN1 (cell cycle associated protein 1)
- CARD10 (caspase recruitment domain family member 10)
- CARMIL1 (capping protein regulator and myosin 1 linker 1)
- CASP10 (caspase 10)
- CBLL1 (Cbl proto-oncogene like 1)
- CCDC144A (coiled-coil domain containing 144A)
- CCL17 (C-C motif chemokine ligand 17)
- CCNA2 (cyclin A2)
- CD209 (CD209 molecule)
- CD40 (CD40 molecule)
- CDC20 (cell division cycle 20)
- CEP68 (centrosomal protein 68)
- CFH (complement factor H)
- CGREF1 (cell growth regulator with EF-hand domain 1)
- CHRNA2 (cholinergic receptor nicotinic alpha 2 subunit)
- CLCN4 (Cl-/H+ antiporter 4)
- CLN5 (CLN5 lysosomal BMP synthase)
- CLU (clusterin)
- CNDP2 (carnosine dipeptidase 2)
- COL10A1 (collagen type X alpha 1 chain)
- COLEC12 (collectin subfamily member 12)
- COLGALT2 (collagen beta(1-O)galactosyltransferase 2)
- CPNE6 (copine 6)
- CRYGB (crystallin gamma B)
- CRYGC (crystallin gamma C)
- CTSE (cathepsin E)
- CYP1A2 (cytochrome P450 family 1 subfamily A member 2)
- DCK (deoxycytidine kinase)
- DENR (density regulated re-initiation and release factor)
- DICER1 (dicer 1, ribonuclease III)
- DKFZP434A062 (uncharacterized LOC26102)
- DPM2 (dolichyl-phosphate mannosyltransferase subunit 2, regulatory)
- DSG2 (desmoglein 2)
- DUSP26 (dual specificity phosphatase 26)
- DYNC1LI2 (dynein cytoplasmic 1 light intermediate chain 2)
- EIF1AX (eukaryotic translation initiation factor 1A X-linked)
- EIF3A (eukaryotic translation initiation factor 3 subunit A)
- ENSA (endosulfine alpha)
- EPN2 (epsin 2)
- ERAP1 (endoplasmic reticulum aminopeptidase 1)
- ERG (ETS transcription factor ERG)
- ETF1 (eukaryotic translation termination factor 1)
- EXOG (exo/endonuclease G)
- FAM50A (family with sequence similarity 50 member A)
- FBXO24 (F-box protein 24)
- FERMT2 (FERM domain containing kindlin 2)
- FOXC2 (forkhead box C2)
- FRMPD1 (FERM and PDZ domain containing 1)
- GAPDH (glyceraldehyde-3-phosphate dehydrogenase)
- GAR1 (GAR1 ribonucleoprotein)
- GHR (growth hormone receptor)
- GNAS (GNAS complex locus)
- GPD2 (glycerol-3-phosphate dehydrogenase 2)
- GTPBP8 (GTP binding protein 8)
- GYS1 (glycogen synthase 1)
- H2BC21 (H2B clustered histone 21)
- H4C4 (H4 clustered histone 4)
- HBB (hemoglobin subunit beta)
- HESX1 (HESX homeobox 1)
- HSPH1 (heat shock protein family H (Hsp110) member 1)
- ID4 (inhibitor of DNA binding 4)
- IDH2 (isocitrate dehydrogenase (NADP(+)) 2)
- IDUA (alpha-L-iduronidase)
- IFT81 (intraflagellar transport 81)
- IL1R2 (interleukin 1 receptor type 2)
- IL27RA (interleukin 27 receptor subunit alpha)
- INVS (inversin)
- KALRN (kalirin RhoGEF kinase)
- KCNA2 (potassium voltage-gated channel subfamily A member 2)
- LAMB4 (laminin subunit beta 4)
- LDB3 (LIM domain binding 3)
- LHFPL6 (LHFPL tetraspan subfamily member 6)
- MIA2 (MIA SH3 domain ER export factor 2)
- MIF (macrophage migration inhibitory factor)
- MISP (mitotic spindle positioning)
- NOL3 (nucleolar protein 3)
- NPTN (neuroplastin)
- NPTX1 (neuronal pentraxin 1)
- NRP2 (neuropilin 2)
- NRTN (neurturin)
- OPRM1 (opioid receptor mu 1)
- PDK3 (pyruvate dehydrogenase kinase 3)
- PLS1 (plastin 1)
- PMM2 (phosphomannomutase 2)
- PPIL2 (peptidylprolyl isomerase like 2)
- PPP2R5D (protein phosphatase 2 regulatory subunit B'delta)
- PRR5 (proline rich 5)
- PTK2B (protein tyrosine kinase 2 beta)
- RASGRF1 (Ras protein specific guanine nucleotide releasing factor 1)
- RBM6 (RNA binding motif protein 6)
- RNF34 (ring finger protein 34)
- SGF29 (SAGA complex associated factor 29)
- SHC1 (SHC adaptor protein 1)
- SNCA (synuclein alpha)
- SNX6 (sorting nexin 6)
- SYNGR3 (synaptogyrin 3)
- TATDN2 (TatD DNase domain containing 2)
- TDRD3 (tudor domain containing 3)
- TLE6 (TLE family member 6, subcortical maternal complex member)
- TRIM2 (tripartite motif containing 2)
- USP14 (ubiquitin specific peptidase 14)

Down-regulated or lower (39):
ANXA5 APBA2 ARFIP1 ARHGAP25 ARL1 BCAR3 C3 C8orf44 CACNG2 CAT CCHCR1 CDHR5 CMA1 CNOT4 COX5B DNASE1L1 DUSP4 EED EHBP1 FGF18 FKBP4 GP5 GRAMD4 GUCY1A2 H2AC4
H2AC6 ITGB3BP KXD1 PAFAH1B3 PPIC PTMA RFC2 RFX5 RPS6 SLC19A4P STAT5B TGFBR2 TIMM17B WASHC3
